SP2509
Homo sapiens, Harmonizome dataset DeepCoverMOA Drug Mechanisms of Action

Link: https://pubchem.ncbi.nlm.nih.gov/compound/135743577
Set type: drug perturbation
Association: gene-small molecule associations by differential expression of gene following small molecule perturbation
Measurement: protein expression by mass spectrometry

High expression (100):
PLOD2, COL12A1, CCNE2, KDM3A, COL18A1, ARG2, PFKFB4, PFKFB1, RAET1G, DUOX1, P4HA1, ALDOC, P4HA2, SLC2A3, RRM2, SEMA7A, LOXL2, KDM4B, TK1, ANLN, LAMA3, GMNN, FOSL2, E2F7, SGO1,
POLH, COL13A1, LAMC2, PHLDA3, ENO2, FOXM1, CCNA2, SMTN, ARID3A, JUN, MAFF, REEP1, ADM, PCLAF, CSRP2, LAMB3, CDCA5, NDRG1, CCNE1, TP53, CKAP2, CPA4, CCNA1, PDK1, ESCO2,
RCAN3, DEGS1, MPZL2, HK2, KIFC1, JAG1, WSB1, SMPD1, UPRT, GTSE1, HIVEP2, DPYSL4, CA2, SOX6, KIAA0513, NFATC2, SDC4, PDLIM3, ALAS1, TMEM59, SYNE3, DONSON, LGALS8, PIMREG, NPNT,
CENPU, GAB1, SKP2, CLSPN, SHCBP1, MYBL2, FAS, SH3PXD2A, DUSP5, RAB20, ADIPOR1, TACC3, PPP1R14C, IKBIP, KDM6B, PRC1, BMP8A, LZTS1, LIPH, MFGE8, CMPK2, LTBP1, TMEM40, FAM162A, COQ5

Low expression (100):
- ABCA13 (ATP binding cassette subfamily A member 13)
- NTHL1 (nth like DNA glycosylase 1)
- ANKRD24 (ankyrin repeat domain 24)
- CDT1 (chromatin licensing and DNA replication factor 1)
- TRAIP (TRAF interacting protein)
- ZKSCAN4 (zinc finger with KRAB and SCAN domains 4)
- LIAS (lipoic acid synthetase)
- COA5 (cytochrome c oxidase assembly factor 5)
- H1-2 (H1.2 linker histone, cluster member)
- PSRC1 (proline and serine rich coiled-coil 1)
- RNF168 (ring finger protein 168)
- MRPS18C (mitochondrial ribosomal protein S18C)
- CCND1 (cyclin D1)
- TDG (thymine DNA glycosylase)
- CYP51A1 (cytochrome P450 family 51 subfamily A member 1)
- VGF (VGF nerve growth factor inducible)
- SDE2 (spliceosome associated SDE2)
- PCNX3 (pecanex 3)
- MYC (MYC proto-oncogene, bHLH transcription factor)
- RGN (regucalcin)
- NDUFS8 (NADH:ubiquinone oxidoreductase core subunit S8)
- NDUFA7 (NADH:ubiquinone oxidoreductase subunit A7)
- CDCA7 (cell division cycle associated 7)
- CIAO3 (cytosolic iron-sulfur assembly component 3)
- OBSL1 (obscurin like cytoskeletal adaptor 1)
- NDUFA2 (NADH:ubiquinone oxidoreductase subunit A2)
- STEAP1 (STEAP family member 1)
- POLD1 (DNA polymerase delta 1, catalytic subunit)
- FDX1 (ferredoxin 1)
- IVNS1ABP (influenza virus NS1A binding protein)
- PDE4B (phosphodiesterase 4B)
- CBX6 (chromobox 6)
- ELP3 (elongator acetyltransferase complex subunit 3)
- ZIC2 (Zic family zinc finger 2)
- SDHB (succinate dehydrogenase complex iron sulfur subunit B)
- KMT5A (lysine methyltransferase 5A)
- NDUFS7 (NADH:ubiquinone oxidoreductase core subunit S7)
- NDUFS4 (NADH:ubiquinone oxidoreductase subunit S4)
- GLT8D1 (glycosyltransferase 8 domain containing 1)
- ATF6B (activating transcription factor 6 beta)
- ATF7IP (activating transcription factor 7 interacting protein)
- NDUFS1 (NADH:ubiquinone oxidoreductase core subunit S1)
- HYLS1 (HYLS1 centriolar and ciliogenesis associated)
- MUTYH (mutY DNA glycosylase)
- ARL4A (ARF like GTPase 4A)
- CYP24A1 (cytochrome P450 family 24 subfamily A member 1)
- ID1 (inhibitor of DNA binding 1)
- C6orf62 (chromosome 6 open reading frame 62)
- PPAT (phosphoribosyl pyrophosphate amidotransferase)
- MKX (mohawk homeobox)
- NDUFA12 (NADH:ubiquinone oxidoreductase subunit A12)
- PRELID3B (PRELI domain containing 3B)
- LTAP1 (lipid transport auxiliary protein 1)
- ODC1 (ornithine decarboxylase 1)
- HOXA7 (homeobox A7)
- M1AP (meiosis 1 associated protein)
- HOXA9 (homeobox A9)
- CIZ1 (CDKN1A interacting zinc finger protein 1)
- ZNF593 (zinc finger protein 593)
- METTL17 (methyltransferase like 17)
- UQCRFS1 (ubiquinol-cytochrome c reductase, Rieske iron-sulfur polypeptide 1)
- ZNF616 (zinc finger protein 616)
- KCTD1 (potassium channel tetramerization domain containing 1)
- MOCS1 (molybdenum cofactor synthesis 1)
- FADS1 (fatty acid desaturase 1)
- E2F4 (E2F transcription factor 4)
- FECH (ferrochelatase)
- CEP72 (centrosomal protein 72)
- TNFRSF12A (TNF receptor superfamily member 12A)
- NDUFV1 (NADH:ubiquinone oxidoreductase core subunit V1)
- NDUFV2 (NADH:ubiquinone oxidoreductase core subunit V2)
- RTEL1 (regulator of telomere elongation helicase 1)
- SYNE4 (spectrin repeat containing nuclear envelope family member 4)
- N4BP2L2 (NEDD4 binding protein 2 like 2)
- FTH1 (ferritin heavy chain 1)
- CYCS (cytochrome c, somatic)
- H3C15 (H3 clustered histone 15)
- CISD3 (CDGSH iron sulfur domain 3)
- CBLC (Cbl proto-oncogene C)
- FZR1 (fizzy and cell division cycle 20 related 1)
- GPBP1 (GC-rich promoter binding protein 1)
- CCDC170 (coiled-coil domain containing 170)
- MAGED1 (MAGE family member D1)
- FBXL6 (F-box and leucine rich repeat protein 6)
- SIRT7 (sirtuin 7)
- POLR3F (RNA polymerase III subunit F)
- CDK5RAP1 (CDK5RAP1 mitochondrial tRNA methylthiotransferase)
- ORC1 (origin recognition complex subunit 1)
- CDKN1B (cyclin dependent kinase inhibitor 1B)
- DPH1 (diphthamide biosynthesis 1)
- RNF187 (ring finger protein 187)
- H1-3 (H1.3 linker histone, cluster member)
- TRPT1 (tRNA phosphotransferase 1)
- ZNF721 (zinc finger protein 721)
- CDK10 (cyclin dependent kinase 10)
- ZMYND19 (zinc finger MYND-type containing 19)
- ACVR1B (activin A receptor type 1B)
- MRPS18B (mitochondrial ribosomal protein S18B)
- TFAP4 (transcription factor AP-4)
- AZIN1 (antizyme inhibitor 1)
